Silenced gene: WAC
Species: Homo sapiens
Database: CM4AI KOLF21J CRISPRi Gene Perturbation Atlas, Harmonizome

Up-regulated genes (328):
A1CF, ACOT12, ACSM5, ACTA1, ACTL8, ADRA2A, AFAP1L1, ALKAL1, ALOX5AP, ALOXE3, ALX4, AMER3, AMIGO1, APOBEC3H, APOL6, APRT, AQP6, ARFGEF1, ARX, ASIC4, ATG4A, ATP10B, ATP11B, ATP1B1, ATP5F1E,
ATP5MJ, ATP6V1G1, BBC3, BCAM, BCAR1, BLM, BLNK, C17orf107, C17orf113, C20orf203, C2orf81, CABCOCO1, CACNA1I, CALCA, CALM2, CALU, CALY, CAPN9, CARMIL3, CBARP, CCDC170, CCDC190, CCDC63, CCL25, CD177,
CD300E, CD82, CD83, CDH12, CEACAM8, CEBPA, CEL, CES4A, CFAP119, CFAP126, CFAP52, CFC1, CHIT1, CIMAP1D, CMTM2, CMTM7, CNTN5, COL26A1, COLEC11, COPA, CPA2, CPOX, CRACD, CREBZF, CSRNP1,
CTSS, CX3CL1, CXCR2, CYP2F1, DAPL1, DCAF12L2, DES, DHFR2, DLEC1, DLK1, DND1, DPRX, DSG1, DUSP13B, DUXB, EDAR, EDEM1, EGR1, EIF3CL, ELF5, EMC2, ENPP3, EOLA1, EPN3, ERVFRD-1,
FAM163A, FAM9B, FBL, FCRL5, FER1L6, FNDC3A, FNDC8, FOXJ1, FOXP3, FRMPD2, GABRA1, GALNTL5, GARIN1A, GCSH, GDF6, GJA10, GJD3, GMFG, GOLGA8K, GOLGA8M, GOT1, GPAA1, GPAT2, GPR52, GPRASP1,
GPRASP3, GSG1, GTPBP3, H2BK1, H3-3A, HAO2, HAPLN2, HAPSTR2, HEATR9, HINFP, HPX, HRG, HSF4, HSP90AB1, HTR2B, IFITM5, IL1B, IL26, INCA1, INHA, IQCJ, ITGB2, ITGB3, ITIH6, KCNH4,
KCNIP2, KCNJ8, KCNRG, KCTD13, KLHL1, KLHL34, KLK12, LANCL3, LAT2, LEKR1, LKAAEAR1, LOC122539214, LOC124903233, LORICRIN, LRRC47, LRTM2, LY6G6D, MC5R, MCHR1, MED31, MID2, MLANA, MMP20, MMRN2, MOGAT3,
MRLN, MSANTD1, MSC, MT1G, MT1X, MTHFD2L, MUC6, MYH15, MYH2, MYH6, MYO16, NAA15, NDUFAB1, NKX6-2, NLRP1, NOTCH2NLR, NOX1, NPAS4, NT5C2, NTSR1, NUDT2, NUTF2, OCM2, OLFML1, OR2L2,
OR9A4, P2RY13, P3H3, PADI2, PAG1, PALMD, PARP15, PARVG, PAX5, PCBP2, PCDH20, PCDHGA3, PDE1B, PDYN, PENK, PER2, PEX12, PFN4, PGLYRP1, PIH1D2, PIWIL3, PLPP4, PNLIPRP1, POLL, PPBP,
PPP2R5D, PRCD, PRDM16, PRG4, PRKD2, PRRT1, PRTN3, PSD2, PTGER1, PTPRQ, PXDC1, QSOX2, RAB33A, RAMACL, RANBP10, RASAL3, RGMB, RING1, RNF128, RPL10A, RPL23, RPL24, RPL38, RPL5, RSBN1,
RSPH10B, SAMD5, SCRG1, SEMA7A, SFRP1, SH2D4A, SH2D6, SH3BP2, SH3BP5L, SLC17A6, SLC2A7, SLC38A3, SLC39A5, SLC46A3, SLC6A17, SLC6A2, SLITRK6, SMIM35, SNAPC4, SP140L, SPAM1, SPDYE2B, SPDYE4, SPMIP7, SPON2,
STAG1, STYK1, SVOP, SYT5, TACR1, TAFA3, TAS2R30, TAS2R31, TBX10, TCAP, TCF21, TEX12, TGM2, THRSP, TLR9, TM4SF20, TMEM140, TMEM185A, TMEM190, TMEM213, TMEM215, TMEM229A, TMEM255A, TMEM275, TNFSF15,
TNFSF4, TNRC6A, TOMM6, TRIP13, TSGA10IP, TSPYL4, TTPA, UBE2E2, UPK1A, UPK3B, VN1R2, VSTM1, VSTM2A, WDR45B, WFDC13, XCL1, YIPF4, YLPM1, ZC3H11C, ZCCHC18, ZNF200, ZNF324B, ZNF518B, ZNF599, ZNF652,
ZNF804B, ZNF829, ZSCAN4
